Organism: Homo sapiens
Source: Enrichr library LINCS L1000 Chem Pert Consensus Sigs
Set type: genes differentially expressed after treatment with a drug or compound
Resource: https://maayanlab.cloud/sigcom-lincs/#/Download

Up-regulated or higher (244):
ABCC5, ABHD6, ACTA2, ACTC1, ADA2, ADGRG2, ADIPOR2, ALB, AMIGO2, ANOS1, ARHGAP44, ARL4D, ARMCX2, ATF3, ATG3, ATP6V1A, ATP6V1C1, AUTS2, BCCIP, BDNF, BLNK, BST2, BUB3, CA12, CANT1,
CAPG, CAPRIN2, CARMIL1, CASP7, CCK, CCL2, CCNB2, CCNG2, CD36, CD40, CD59, CD9, CDCA4, CDH1, CDH2, CDK1, CDKN1B, CHI3L1, CHMP5, CHST15, CLDN10, COBL, COL4A3, CRABP2, CRYBG1,
CSRP2, CST1, CTR9, CTSE, CTSZ, CXCL14, CYCS, CYP1B1, DCLRE1A, DCPH1, DCX, DHDDS, DHRS2, DLK1, DNAJA1, DNMBP, DSP, DUSP5, DUSP6, EFHD1, EGF, EIF1AY, ELF5, ENPP1, EPHA3,
EYA1, FABP7, FAM234B, FBP1, FSD1, FUS, FXYD2, GABRP, GAD1, GBP2, GDF3, GLIPR1, GLO1, GLUL, GMPR, GPRC5A, GRB14, GSTA1, GSTZ1, HAS2, HDGFL3, HEY1, HMGCS1, HNRNPA2B1, HSPA5,
HSPB8, ID1, ID3, ID4, IGFBP5, IGSF3, INHBB, INPP4B, KCNJ15, KCNJ16, KDM3A, KDM5D, KIF18A, KIF20A, KIF23, KLF10, KLK11, KRT14, KRT15, KRT17, KRT19, KRT23, KRT5, KYNU, LAP3,
LAPTM4A, LGALS3, LHFPL2, LIMA1, LIN28A, LRP4, LTF, MAGED2, MAMLD1, MLPH, MMP9, MXI1, MXRA5, MYBL1, MYL6, NAGK, NANOG, NEBL, NFATC3, NLRP2, NOS3, NPY1R, NTRK2, OFD1, OLFM1,
OXTR, P3H2, PAN2, PARP12, PBX3, PDE6D, PDIA3, PDZK1IP1, PHC1, PHKA1, PHLDA1, PIK3C2B, PIP4K2C, PJA1, PKP1, PLCB1, PLK1, PODXL, POSTN, POU5F1B, PPOX, PPP1R3C, PROM1, PRRC2B, PSMD4,
PTN, PTTG1IP, RAB13, RAB8A, RBBP8, RBM34, RBM47, RETREG2, RNF44, ROBO1, RPS4Y1, RSRP1, RTN4, S100A10, SATB2, SC5D, SCGB1D2, SCGB2A1, SCGB2A2, SDC2, SERPINA3, SERPINA5, SERPINB5, SERPINI1, SH3BGRL,
SH3BP4, SIK1, SIRT3, SLC1A1, SLC2A10, SLC39A6, SLC6A14, SPINK1, SPINK2, SPP1, STAT1, STC1, STC2, SUSD6, TACSTD2, TALDO1, TBC1D9, TBP, TFF1, TFF3, TGFA, THBD, TIMM22, TIMP4, TMBIM6,
TMEM41B, TMEM45A, TNC, TNNT1, TOR1A, TOR1B, TPBG, TPST2, TRIM29, TSPAN13, TYRP1, UAP1, VAMP1, VAMP8, WBP1L, WNK1, XPO7, ZNF532, ZNF586

Down-regulated or lower (246):
SPON2, PMM2, CRISP3, CD99, DUSP1, RGS10, CYB5R2, F2R, PTX3, CCN5, HIPK3, FADS3, FAAH, SUCLG2, DCN, SLC37A4, COX7A1, ORC5, SPON1, PCSK5, RARRES1, RNASE2, GSTA4, P4HTM, MRPS12,
SLC25A1, DSC2, KLF9, ITGA4, AHCY, PDHX, POLR2I, VLDLR, LAMA2, TFPI2, MPO, SELENOW, PRTN3, NDUFS4, CIAO3, PON3, TGFBR3, ABCC4, MS4A6A, GSTP1, RAMP1, CORO1A, ADAMTS1, GAB2, CCDC86,
MAOA, MNDA, ANKRD12, CAPNS1, CPQ, SYT1, MGAT4A, TBXA2R, DST, PKD2, CARHSP1, NME4, CDC42EP4, CCNB1IP1, S100A12, TNFSF4, MBP, PLAT, DDAH1, APOD, SAMHD1, CACNB3, TGM2, JADE2, SLC2A4RG,
F13A1, GOT2, DDX41, COL4A5, CD52, CHN2, ALDH1A1, CDKN2AIP, JUP, CD302, TMEM204, IGF1, AGT, CRISPLD2, CLCA2, GATA6, RRS1, FBN2, VWA1, HSD17B11, CHCHD7, HEPH, IRF4, CXCL1, LRIG1,
ABCA8, PRMT1, GALNT7, MBNL2, ECM2, CORO1B, HSPA2, ELANE, E2F2, CDKN2C, SYNGR2, GREM1, RELN, CLUH, EPB41L3, TSPYL5, ALDH1A3, ADH5, ZEB2, OXA1L, TUBB6, NDNF, GAS7, PFKL, FHIT,
PLSCR4, IRS2, SEC23A, BPHL, GYPC, EPHX1, SORBS3, TIAM1, PPL, SRGN, C3, MFAP5, ACAA1, PRP4K, PDZRN3, OSR2, REV3L, PRSS21, NT5E, CXCL5, SLC39A8, IL7R, LAMA4, BNC2, S100A7,
SMURF1, GALC, LCP1, ME1, CFI, HERC6, LEPR, SCEL, ALDH3A1, S100A8, MDK, LAMC1, SFTPC, RUBCNL, LHFPL6, TMPRSS2, PLSCR3, IGFBP6, FBLN1, MZT2A, ADH1B, CASP4, MAP7, AXL, SFRP4,
OGFOD3, CBS, HSPG2, ROGDI, ATP5PD, MAP3K8, CCNG1, CLEC11A, WT1, HMGA1, DKK3, FOXO1, TGFBR2, ZBTB10, MAF, GPRASP1, UXS1, PIK3R1, C6, SPRY2, MYRF, SEC61G, ADRB2, UCHL1, FASN,
FGFR4, AMACR, S100A9, GPM6A, DLD, QPRT, UGT2B15, PTP4A3, MSRB1, B4GAT1, AREG, CEP57, COCH, TOGARAM1, EML3, ASL, MTCL1, GIMAP6, CX3CR1, NUP85, SLC43A3, PIK3IP1, CELF2, RAP1GAP2, RASSF2,
CDR2L, IL13RA2, CLEC2B, CCNB1, PLA2G2A, EDEM1, TIMM9, SVIL, NSDHL, MCAM, ACKR3, MYH10, ARHGAP15, TXNDC9, LAPTM5, LSM5, VDAC1, RCAN2, RFTN1, FXYD1, SNCA

Gene list: Carboplatin
